Organism: Homo sapiens
Source: Enrichr library Disease Perturbations from GEO
Set type: genes differentially expressed in disease samples or models against controls
Resource: http://www.ncbi.nlm.nih.gov/geo/

Up-regulated or higher (259):
NAP1L3, MARCKSL1, GLO1, RPL13A, PHB2, PARK7, PEA15, MIF, KIF1B, RPL14, RPL5, FXYD1, CRYM, MLC1, EEF1G, RASL11B, NAXD, RPL15, MRTFB, RGPD8, EIF3L, NCAN, PCDHGA5, UBA1, RPL36,
CDK5RAP3, FTL, RPS26, NOTCH2NLA, EIF4A2, RPS27, RPLP0, TRMT5, PEG3, EIF3H, YWHAE, RPS14, USP11, GADD45B, SERINC3, ATP6V1E1, EVI2A, MAOB, RPL38, EPHX1, NR1D1, TMSB10, HK1, RPL28, CALM1,
NBPF14, RPS2, CTNNA2, SNCA, ATXN7L3B, COX6A1, OPHN1, EIF3E, GOLGA8B, FOXO3, HILPDA, MXRA7, ATP5PD, WDR45B, SESN1, SLC66A2, NOP53, ATP6V1F, RPL39, LOC100507328, ATP5F1E, GABBR2, RPL29, RPS4X, WASF3,
SCG5, SLC9A6, NRGN, MIR124-1HG, RPL7A, RPL9, CLIP3, B3GNT1, SLIT2, HSPA6, CCDC92, COX7A2L, RBFOX1, DNAJB1, GLS2, MLF2, RPS9, PLPP3, MORF4L2, RTL8C, NPIPA1, GSTM2, GNG3, MIR9-1HG, PABPC1,
PSAP, RPL32, GABRB1, PYGB, MAL, PEBP1, RPL18, LMO3, ENC1, HNRNPA1P10, RPS18, UBB, CST3, TSPAN7, RPL30, MAPK6, HSPB1, GPM6A, RTN4, ITM2C, CIRBP, AMPH, SHC3, RPL35, EIF1,
CHCHD2, SNAP91, NTRK2, HIGD1A, TUFM, CCK, GAS7, GAP43, GNAS, BAG3, RPL4, NBPF15, RPL3, PTGDS, GDI1, TSPYL2, HSD17B12, SOX9, PRKAR2B, CAMK2G, RTN1, RPL13AP6, XIST, HMGN2, FGF9,
DUT, CRYAB, RPL23A, CEND1, RPL17, PKD1P1, DDR1, NBPF10, SASH1, ANKMY2, GAPDH, CLU, UBE2E1, NPIPB5, TAGLN3, MPRIP, RPS7, NDUFA13, PAIP2B, RPL12, EEF1A1, PPIA, GET1, HMGN3, HINT1,
ATP1A2, TXNIP, RPSA, COBL, NELL2, CCNP, MYCBP2, ACTB, MAPK3, RPL21, P4HTM, CSPG5, CSTB, EXTL2, EEF1A1P9, RPL37A, RPS5, HOPX, SH3BGRL, RPS6, SDC4, RPL34, HSPA1B, RPLP1, FAM168B,
RPL23, MT1E, HYOU1, TARBP1, GSTM1, FAM107A, RALYL, SETD5, NAP1L2, SPTAN1, ATP1B2, PADI2, RPS16, ABHD17A, TTYH1, SYNE1, RAB31, ALDH2, SLC1A3, PRODH, RPS19, RPS15, RPL13, ATP1B1, FXYD6,
ARF1, VAPA, MORF4L1, WDR47, RPL36A, ENTPD6, RPS13, MATR3, HSPB8, BASP1, ZBTB38, TIPARP, MZT2A, SLC1A2, CS, SF3B2, RGCC, HSPA1A, SIDT2, LOC728392, PPP1R3C, CD63, BTBD3, RPS11, COPG2IT1,
RPL27, HNRNPA1, LOC399491, PFDN5, ETFB, RPS23, COX6B1, RPS3A, RPL19

Down-regulated or lower (341):
KIFAP3, RND3, SUB1, LMBRD1, NDUFA10, ATP2B2, ATP6V1G2, LAPTM5, LDHB, MT1HL1, FDFT1, RFTN1, ALDOA, YWHAQ, DUSP6, NDUFB1, RPS25, INA, C1orf216, VBP1, ATP5F1A, PSMC1, ARPP19, CLDND1, KBTBD11,
MXI1, GNB1, APLP1, HPRT1, TSPAN3, NEFH, FAM131A, FTH1P5, CFL1, SKP1, C1QB, IRF9, QDPR, CAB39, POMP, FBXO9, ZFAND5, UQCRC1, TSC22D1, FAM171A1, RBM39, HSPA8, B2M, CAMK2N1, SEPTIN7,
ITFG1, NDUFV1, ISG15, DPP8, SHROOM2, UQCRFS1, SYNGR3, ATP5F1B, NDFIP1, NDRG1, COA3, APP, TRIB2, RPL7, CNDP2, CHI3L1, PRKCB, RAC1, NHP2, SARAF, ARPP21, ANXA6, PINK1, NRN1, CALM2,
ENTREP3, RAB5IF, COX17, PPA1, YWHAH, KHDRBS3, ELMO1, NDUFS2, NUDT3, KCNS1, RASSF2, PSMD1, HEY1, CAMKK2, EGR1, IFITM3, MBP, LMO4, SYT1, RAB6C, CCKBR, CSF1R, RPL41, RPL37, KLHDC2,
EFHD1, KCNJ4, PSMD7, ASNS, SERPINA3, HBA1, NPY, TAP1, CXCL9, VPS4A, NREP, MT2A, OPTN, UBE2M, CD74, KCNK1, UQCRH, CTNNB1, UGP2, WSB2, B3GAT1, SST, TMA7, PGK1, EEF1A2,
ZNF91, TPPP, PRKACB, MAPT, DHCR24, TFRC, ATP6V0B, PI4KA, CA2, HNRNPA2B1, RGS4, C3, MPHOSPH8, COXFA4, RAB3A, GDF1, ATXN1, NUCLEOLIN, MAP1B, SNX3, NELL1, SLITRK5, CABP1, NPTX2, PPP2CA,
HOMER1, TM9SF2, SPAG7, NUAK1, MDH1, NEFM, CD9, MCTP1, TMEM151B, LANCL1, MID1IP1, CXCL10, HLA-DPB1, PSMA4, APOD, NDRG4, FEZ1, CHN1, FGF13, SCN1B, TUBA1A, BEX3, MICAL2, NBEA, UBE2D3,
SERPINI1, PMP22, EIF5, HSPA2, NDUFB2, ATP5MF, ATP6V0E2, NDN, GHITM, RAN, FBXW7, PLCXD1, TERF2IP, CAMK2B, NRCAM, NEUROD6, KIF3B, DCTN3, NPTN, CORO1A, DNM3, DNM1L, EEF2, ATP6V1B2, UQCRB,
TMEM59, RPS4Y1, CCT5, DCTN6, DNAJC7, MLLT11, ETV5, GLUL, SLC38A2, DOCK4, UQCRQ, OLFM1, STMN2, OAZ1, GJA1, PIN1, MTCH1, PVALB, RPL10, RANBP6, SOD1, ATP5MC1, SELENOW, ENO2, PDE8B,
ATP9A, PGAM1, IFITM2, SCG2, SOBP, CX3CR1, PAQR6, UBC, DDX17, HBB, RTN3, ELAVL4, SERINC1, TUBA1C, TUBA1B, NBL1, KIF5C, TUBB3, CNP, COX6C, PRDX1, PCMT1, CDK2AP1, DPYSL2, DBI,
LDHA, IFITM1, CCT7, IARS1, PTP4A2, NDUFB3, OAT, PTMA, MEA1, ZNF365, SYT11, KIF3C, RCAN2, NEFL, NDUFA8, DNAJA1, GABARAPL3, ATP5MG, COX7A2, RAB15, GABARAPL2, TAX1BP1, PSME2, GRIA2, KLHDC3,
DDN, TUBB2A, VSNL1, COX7C, CYB5R3, ACOT7, CKB, DCLK1, GOT2, PLP1, EPB41L3, SLIRP, NDUFA9, SPARCL1, NSA2, ARHGEF9, SPP1, GRIN2A, PRKAR1A, PDP1, SULT4A1, CCL8, HSP90AA1, HTR2A, LAP3,
NSF, VPS35, H3P6, TRIM37, CTSH, GOT1, OSBPL1A, KLC1, HLA-DRB5, BCL11A, SELENOP, A2M, TF, LDB2, PJA2, DDX1, ATF4, NME1, SCD, TPI1, VDAC2, PPT1, DGKZ, TMSB4X, BEX1,
CAMK2A, BEX4, WARS1, AFTPH, STARD7, MAP2K4, SLC25A5, SRP14, LRRN3, SAT1, CYCS, SORL1, WDR41, SPCS2P4, ETS2, ARMCX3

Gene list: Bipolar Disorder C0005586 human GSE5388 sample 107
Study: GSE5388
